Organism: Homo sapiens
Source: CM4AI KOLF21J CRISPRi Gene Perturbation Atlas, Harmonizome

Up-regulated genes (247):
GTSF1, GPR12, TMEM86B, LDB3, CCL5, AKR7A3, GPR55, EXOC5, IHH, CRX, IL21R, SH3KBP1, ACKR3, EFCAB3, KLF2, SCAMP1, DYNAP, OR52H1, UTS2B, TAS2R46, BTLA, GPR87, SCD, GFAP, C1orf202,
PTX3, PLN, CDH6, RRH, OTOS, TPRG1L, SELPLG, KLHL13, TMEM121, CLEC19A, CHST5, HDIP1, ANKRD61, RPS29, SON, LAX1, NUGGC, LRG1, PHOX2A, OR2A42, ALAS1, GSTT2B, TGM2, CFAP157, CACNG2,
CPO, IFITM10, RFPL3, PLEKHH1, NUDT18, MMP12, STING1, CD48, JRK, UFSP1, NPBWR1, CBX8, OR52A5, CHRNA1, CYP2C8, THEMIS, SEPHS2, BOD1L1, DRC1, ASB17, CARD10, MUC6, FYB2, CBLN3, NXT1,
FGR, GRIPAP1, CPHXL2, DUSP9, RGPD4, DNAH2, OR51M1, ANKK1, NGB, ZNF441, MAP1LC3C, SUPT6H, FAM171B, CLCNKA, VSIG10L2, ARRDC1, TMC3, KIRREL1, AIFM1, HBG2, TREH, IL17B, GANAB, C22orf31, SELENOV,
TMEM132D, DNAJB7, SAPCD1, GPR34, TMPRSS11A, ARMC10, ZNF726, COL17A1, PKD1L1, PGM5, DLEC1, SH2D1A, CA9, PIWIL1, KYNU, HMGCLL1, PROC, AANAT, NXPH3, TDRD10, TMED6, CGB7, SYT5, SLC25A41, AKNAD1,
CIROZ, GFI1, RP9, SMIM45, CFHR4, C2orf78, GPRC5D, SHCBP1L, PPFIBP2, CTSF, NBPF9, LRRN4, DPPA3, HOMER3, MYOZ2, SPOCK2, KCNH1, SLC12A8, NOTO, HS3ST6, TLE1, TSKS, DLK2, MEIS2, CFAP298,
RPLP2, CTRL, SPN, CLTB, MESP1, CAVIN3, GREP1, ALOX15B, KNOP1, CFHR5, RBM46, GJD4, SIGLECL1, OTOP1, SAA4, VSIR, MTF2, RASAL2, ADGRA2, MLN, DENR, LPO, CLCF1, GPR22, NPAP1,
HCRTR2, CHRD, CKM, IL22RA1, TRIM77, RHOA, CLIC2, ZSWIM2, MBIP, SV2B, HES2, HES7, MAGEC3, DHCR7, IL1A, HRG, PCDHB12, SUPT20HL2, DEGS2, NICN1, PGLYRP1, LST1, SLC28A2, CYSTM1, CCNI2,
ISL2, MTFP1, FAM167B, HSD17B1, FUT6, TMEM235, RNF113B, ENKUR, RABL2B, RBM20, TXLNB, STAP1, ZNF107, LYST, ETV2, TMEM236, GDPD3, PDE7B, MYBPHL, TIA1, IL23R, TMEM109, TNFAIP6, YRDC, ZNF302,
FOXP3, LRRC10B, PPP4R1, OR8D4, GOLGA6D, LDLRAD2, MB, GSDMA, TMEM52B, FER1L6, TEKT1, H4C11, TLR8, HMGN1, NANOS3, GSTT2, PLGLB1, ARHGEF25, KDM7A, DUSP8, MZT2A, PSMB9

Silenced gene: NPR2
